# Phenylephrine (hydrochloride)_SW480

Organism: Homo sapiens
Source: Harmonizome dataset Tahoe Therapeutics Tahoe 100M Perturbation Atlas
Set type: drug perturbation
Association: gene-drug perturbation associations by differential expression of gene following drug perturbation
Measurement: gene expression by RNA-seq

Phenylephrine (hydrochloride) perturbation in SW480 cell line (Tahoe Therapeutics)

Increased expression (100):
VMP1, SLC2A3, EZR, DCBLD2, LMO7, PABPC1, NPM1, HSP90AB1, MACC1, BCL2L1, ITGA6, ITPRID2, AHNAK, EFNB2, ERRFI1, CEMIP2, TGFBR2, USP9X, ABHD2, CD46, NCEH1, ETNK1, SERPINE1, B4GALT5, PERP,
TJP1, PTPN14, USP34, PGK1, SPRED2, EMP1, DSPP, EGR1, ITGB1, ITPR2, ACTR3, PRKAA2, PCLO, AFDN, SLC38A2, PRAG1, RBM39, YWHAZ, EPS8, ARHGAP5, TXNIP, DST, ECT2, RASSF6, YAP1,
EIF4B, MACF1, ANO6, ZMYM2, KDM7A, ANKRD1, EIF4A2, SVIL, AP1G1, DSCAM, ACTR2, LRP6, ZC3H11A, PPP2R2A, RPS6KA3, STAG2, MAST4, NIPBL, EEF1A1, TMEM41B, PSME4, SF3B1, FYN, AKAP13, KPNA4,
CEP95, BRWD3, MAN1A1, SEMA3A, LAMA4, CAPRIN1, ANLN, HSD17B12, ARGLU1, ZEB1, MATR3, TMCC1, RPL4, XRCC6, MYH9, NFAT5, CUL3, STK24, RBM26, TXNRD1, JAG1, CSDE1, TES, ATP2C1, SFPQ

Decreased expression (100):
TMSB10, PTMA, NAV2, RPL35A, HSP90AA1, RPS6, TPT1, RPS8, RPL23, SDK1, MT2A, RPLP1, CDH13, RPL37A, RPL26, CCND1, GAPDH, HSP90B1, VIM, HMGA1, RPS19, RPS24, RPS12, NDRG1, ACTG1,
RPLP2, NKD1, RPS14, RPS25, AKAP12, RPS21, RPS3, RPS17, RPS13, MRPS6, RPL34, RPL36, FTL, RPL35, RPL12, MAML2, PFN1, RPL11, RPS29, ADGRL2, HSPA5, RPL9, RPL5, RPS27A, RPL31,
SLC2A1, INTS6, RPL38, RPL28, S100A9, S100A10, BACE2, VCL, LDHA, RPL36A, WWOX, SLC5A3, RPS23, FLNB, RPL19, RPS16, RACK1, SMARCC1, TUBB4B, RBP1, CDKAL1, RPS11, RPS20, TIMP2, RPL27,
CUX1, HSPD1, POLR2A, SKAP1, ANO1, DDX17, NPAS2, ZFP36L1, SQSTM1, TUBA1B, GMDS, HMGB1, IMMP2L, MSI2, ACTN1, ITGB4, POTEF, CBX3, GNPDA1, LMNA, GNAS, RPL27A, PKM, RAD51B, RPS2
